Medroxyprogesterone acetate_CFPAC-1
Homo sapiens, Harmonizome dataset Tahoe Therapeutics Tahoe 100M Perturbation Atlas

Medroxyprogesterone acetate perturbation in CFPAC-1 cell line (Tahoe Therapeutics)

Set type: drug perturbation
Association: gene-drug perturbation associations by differential expression of gene following drug perturbation
Measurement: gene expression by RNA-seq

Increased expression (100):
- TGM2 (transglutaminase 2)
- SERPINA1 (serpin family A member 1)
- KRT19 (keratin 19)
- ERO1A (endoplasmic reticulum oxidoreductase 1 alpha)
- CP (ceruloplasmin)
- APLP2 (amyloid beta precursor like protein 2)
- FTH1 (ferritin heavy chain 1)
- EFNA5 (ephrin A5)
- PKM (pyruvate kinase M1/2)
- MCL1 (MCL1 apoptosis regulator, BCL2 family member)
- IFI27 (interferon alpha inducible protein 27)
- PITPNC1 (phosphatidylinositol transfer protein cytoplasmic 1)
- EEF1G (eukaryotic translation elongation factor 1 gamma)
- APOL1 (apolipoprotein L1)
- SMAD3 (SMAD family member 3)
- SAMD4A (sterile alpha motif domain containing 4A)
- FNDC3B (fibronectin type III domain containing 3B)
- C3 (complement C3)
- B2M (beta-2-microglobulin)
- LCN2 (lipocalin 2)
- RAD51B (RAD51 paralog B)
- HLA-B (major histocompatibility complex, class I, B)
- RNF213 (ring finger protein 213)
- MUC16 (mucin 16, cell surface associated)
- IGFBP3 (insulin like growth factor binding protein 3)
- LAMB3 (laminin subunit beta 3)
- GBE1 (1,4-alpha-glucan branching enzyme 1)
- SERPINB1 (serpin family B member 1)
- PGK1 (phosphoglycerate kinase 1)
- NPAS2 (neuronal PAS domain protein 2)
- HLA-A (major histocompatibility complex, class I, A)
- DOCK5 (dedicator of cytokinesis 5)
- EGR1 (early growth response 1)
- ITGA3 (integrin subunit alpha 3)
- ISG15 (ISG15 ubiquitin like modifier)
- PLAT (plasminogen activator, tissue type)
- MUC4 (mucin 4, cell surface associated)
- GAPDH (glyceraldehyde-3-phosphate dehydrogenase)
- ADAM28 (ADAM metallopeptidase domain 28)
- LDHA (lactate dehydrogenase A)
- CD68 (CD68 molecule)
- SLCO4A1 (solute carrier organic anion transporter family member 4A1)
- NCOR2 (nuclear receptor corepressor 2)
- MAML2 (mastermind like transcriptional coactivator 2)
- EGFR (epidermal growth factor receptor)
- SLC2A1 (solute carrier family 2 member 1)
- MT2A (metallothionein 2A)
- ITGB4 (integrin subunit beta 4)
- SFTPA2 (surfactant protein A2)
- TANC2 (tetratricopeptide repeat, ankyrin repeat and coiled-coil containing 2)
- MAP4K4 (mitogen-activated protein kinase kinase kinase kinase 4)
- TMC5 (transmembrane channel like 5)
- HSPG2 (heparan sulfate proteoglycan 2)
- SACK1A (scaffolding CK1 anchoring protein A)
- IFI6 (interferon alpha inducible protein 6)
- JUP (junction plakoglobin)
- CD74 (CD74 molecule)
- CAMK1D (calcium/calmodulin dependent protein kinase ID)
- BNIP3 (BCL2 interacting protein 3)
- LPP (LIM domain containing preferred translocation partner in lipoma)
- P4HB (prolyl 4-hydroxylase subunit beta)
- NDRG1 (N-myc downstream regulated 1)
- MX2 (MX dynamin like GTPase 2)
- BACE2 (beta-secretase 2)
- CMIP (c-Maf inducing protein)
- SGPP2 (sphingosine-1-phosphate phosphatase 2)
- MX1 (MX dynamin like GTPase 1)
- GPRC5A (G protein-coupled receptor class C group 5 member A)
- TSC22D3 (TSC22 domain family member 3)
- MXD1 (MAX dimerization protein 1)
- MYADM (myeloid associated differentiation marker)
- CEMIP (cell migration inducing hyaluronidase 1)
- CFB (complement factor B)
- IRAK3 (interleukin 1 receptor associated kinase 3)
- ATXN1 (ataxin 1)
- PLEC (plectin)
- BIRC3 (baculoviral IAP repeat containing 3)
- AGAP1 (ArfGAP with GTPase domain, ankyrin repeat and PH domain 1)
- AGRN (agrin)
- CIB1 (calcium and integrin binding 1)
- ITGA2 (integrin subunit alpha 2)
- IFITM1 (interferon induced transmembrane protein 1)
- MT1E (metallothionein 1E)
- CNRIP1 (cannabinoid receptor interacting protein 1)
- ITPKC (inositol-trisphosphate 3-kinase C)
- GRB10 (growth factor receptor bound protein 10)
- PADI1 (peptidyl arginine deiminase 1)
- ANXA4 (annexin A4)
- TNS4 (tensin 4)
- TM4SF1 (transmembrane 4 L six family member 1)
- ESYT2 (extended synaptotagmin 2)
- CFLAR (CASP8 and FADD like apoptosis regulator)
- DUSP5 (dual specificity phosphatase 5)
- TINAGL1 (tubulointerstitial nephritis antigen like 1)
- TFPI (tissue factor pathway inhibitor)
- IFIT2 (interferon induced protein with tetratricopeptide repeats 2)
- HIVEP2 (HIVEP zinc finger 2)
- DHRS3 (dehydrogenase/reductase 3)
- IGF2 (insulin like growth factor 2)
- TMBIM1 (transmembrane BAX inhibitor motif containing 1)

Decreased expression (100):
- TMSB10 (thymosin beta 10)
- PTMA (prothymosin alpha)
- HSPA5 (heat shock protein family A (Hsp70) member 5)
- ASPH (aspartate beta-hydroxylase)
- HSP90B1 (heat shock protein 90 beta family member 1)
- EIF1 (eukaryotic translation initiation factor 1)
- TMSB4X (thymosin beta 4 X-linked)
- ITGB1 (integrin subunit beta 1)
- RBM39 (RNA binding motif protein 39)
- FUT8 (fucosyltransferase 8)
- HSP90AB1 (heat shock protein 90 alpha family class B member 1)
- NAMPT (nicotinamide phosphoribosyltransferase)
- HIF1A (hypoxia inducible factor 1 subunit alpha)
- ARL6IP1 (ARL6 interacting reticulophagy regulator 1)
- SPAG9 (sperm associated antigen 9)
- VIM (vimentin)
- AHNAK (AHNAK nucleoprotein)
- ATP1B1 (ATPase Na+/K+ transporting subunit beta 1)
- MMP7 (matrix metallopeptidase 7)
- FTL (ferritin light chain)
- RTN4 (reticulon 4)
- RPL19 (ribosomal protein L19)
- PLAU (plasminogen activator, urokinase)
- CALM2 (calmodulin 2)
- NPM1 (nucleophosmin 1)
- MT1X (metallothionein 1X)
- CTNND1 (catenin delta 1)
- KMT2E (lysine methyltransferase 2E (inactive))
- CANX (calnexin)
- INPP4B (inositol polyphosphate-4-phosphatase type II B)
- OGA (O-GlcNAcase)
- CD2AP (CD2 associated protein)
- RBPJ (recombination signal binding protein for immunoglobulin kappa J region)
- TSC22D2 (TSC22 domain family member 2)
- KDM3A (lysine demethylase 3A)
- NPEPPS (aminopeptidase puromycin sensitive)
- ANXA2 (annexin A2)
- COXFA4L3 (cytochrome c oxidase associated subunit FA4L3)
- RLF (RLF zinc finger)
- CXCL8 (C-X-C motif chemokine ligand 8)
- DST (dystonin)
- IER3 (immediate early response 3)
- F3 (coagulation factor III, tissue factor)
- MCTP1 (multiple C2 and transmembrane domain containing 1)
- ELL2 (elongation factor for RNA polymerase II 2)
- KLF6 (KLF transcription factor 6)
- YBX1 (Y-box binding protein 1)
- EZR (ezrin)
- JMJD1C (jumonji domain containing 1C)
- MEF2A (myocyte enhancer factor 2A)
- TOP1 (DNA topoisomerase I)
- NHS (NHS actin remodeling regulator)
- DHX15 (DEAH-box helicase 15)
- SEMA3A (semaphorin 3A)
- EREG (epiregulin)
- FAM162A (family with sequence similarity 162 member A)
- SLC25A36 (solute carrier family 25 member 36)
- ZNF292 (zinc finger protein 292)
- UBC (ubiquitin C)
- RSRC2 (arginine and serine rich coiled-coil 2)
- LAMC2 (laminin subunit gamma 2)
- TFG (trafficking from ER to golgi regulator)
- RAB1A (RAB1A, member RAS oncogene family)
- WIPF2 (WAS/WASL interacting protein family member 2)
- HNRNPU (heterogeneous nuclear ribonucleoprotein U)
- ITPRID2 (ITPR interacting domain containing 2)
- AP3B1 (adaptor related protein complex 3 subunit beta 1)
- DDX52 (DExD-box helicase 52)
- PRRC2C (proline rich coiled-coil 2C)
- ABI1 (abl interactor 1)
- RPS24 (ribosomal protein S24)
- CDC73 (cell division cycle 73)
- GNAS (GNAS complex locus)
- CLIP4 (CAP-Gly domain containing linker protein family member 4)
- PJA2 (praja ring finger ubiquitin ligase 2)
- YWHAZ (tyrosine 3-monooxygenase/tryptophan 5-monooxygenase activation protein zeta)
- RPS3 (ribosomal protein S3)
- MARCHF6 (membrane associated ring-CH-type finger 6)
- LMO7 (LIM domain 7)
- VCL (vinculin)
- TOP2A (DNA topoisomerase II alpha)
- ALCAM (activated leukocyte cell adhesion molecule)
- TMEM263 (transmembrane protein 263)
- MAP1B (microtubule associated protein 1B)
- ARID4B (AT-rich interaction domain 4B)
- MAP4K3 (mitogen-activated protein kinase kinase kinase kinase 3)
- SLC38A1 (solute carrier family 38 member 1)
- SMURF2 (SMAD specific E3 ubiquitin protein ligase 2)
- RPLP1 (ribosomal protein lateral stalk subunit P1)
- USP9X (ubiquitin specific peptidase 9 X-linked)
- TXNRD1 (thioredoxin reductase 1)
- GARS1 (glycyl-tRNA synthetase 1)
- RPL5 (ribosomal protein L5)
- LUC7L3 (LUC7 like 3 pre-mRNA splicing factor)
- AFF4 (ALF transcription elongation factor 4)
- CCDC47 (coiled-coil domain containing 47)
- ANKRD11 (ankyrin repeat domain 11)
- DYRK1A (dual specificity tyrosine phosphorylation regulated kinase 1A)
- QKI (QKI, KH domain containing RNA binding)
- MATR3 (matrin 3)
